Organism: Homo sapiens
Source: Enrichr library Proteomics Drug Atlas 2023
Set type: proteins whose abundance changes after treatment with a compound
Resource: https://www.nature.com/articles/s41587-022-01539-0

Up-regulated or higher (144):
MRFAP1, F3, ABCC9, MALT1, DGKE, PRELID1, PPP2R3A, TIMM8A, CENPH, BRD7, ARMC7, PDE4B, IFFO1, NFKBIA, MARCHF7, MAP3K20, SP100, HNRNPD, NSD1, SLC7A2, RPL26, NR1D1, TMEM200A, KLF5, ANKRD39,
HNRNPA1, ZNF507, COPRS, PRKX, ZNF496, DOT1L, HYLS1, CIAO2B, IVNS1ABP, ATXN2, KLF16, ZNF428, KLHL21, OBI1, ENO1, ZUP1, E2F7, BCAR3, NAV3, XBP1, CCN3, RNF115, CDON, PTMA, CRACR2A,
PSAT1, PSRC1, TPM4, LYST, CPNE5, SLC3A2, PDP1, ZCCHC2, NES, TRIB3, CDC6, FOSL1, AEN, ECD, SYTL3, ZBTB2, MYC, RGN, VMA21, CCNA1, CDC123, PABPC1, DRC4, PMS1, PPP1R14B,
ZNF584, DNAJC15, ZWINT, FAR1, PROCR, NET1, TRAF5, YRDC, SCARA3, PRR3, CDC25A, DONSON, BCDIN3D, ATG4D, NFE2L1, UCK2, TRMT112, SPC24, TMEM98, SH3RF2, GSE1, GPATCH3, CHSY3, HMGCR, PLK1,
SPRY4, RLIM, LYSMD2, ZBTB14, TMEM248, CDKN3, RGS3, TPM2, BAIAP2, RRM2, FBXO44, PRELID3B, RAD54L, CPA4, TMEM39B, FAIM, RWDD1, ZRANB1, OBSL1, ODC1, FBXO5, RAD51AP1, PPRC1, PCLAF, ABCF2,
TYMS, HMGCS1, GREB1, CYBA, MLPH, SCLT1, TRIM14, PHLDA2, NFAT5, CHKA, CENPM, FAM135A, RPL37A, UBE2C, KNSTRN, NR2F1, MID1IP1, ORC6, LSM5

Down-regulated or lower (147):
- ABCA3 (ATP binding cassette subfamily A member 3)
- ABLIM2 (actin binding LIM protein family member 2)
- ABTB1 (ankyrin repeat and BTB domain containing 1)
- ACAP3 (ArfGAP with coiled-coil, ankyrin repeat and PH domains 3)
- ACTBL2 (actin beta like 2)
- ADCK5 (aarF domain containing kinase 5)
- AGRN (agrin)
- AJUBA (ajuba LIM protein)
- ALPK3 (alpha kinase 3)
- ANKRD24 (ankyrin repeat domain 24)
- ANKS6 (ankyrin repeat and sterile alpha motif domain containing 6)
- APOL2 (apolipoprotein L2)
- ARHGAP44 (Rho GTPase activating protein 44)
- ARHGEF40 (Rho guanine nucleotide exchange factor 40)
- ASIC1 (acid sensing ion channel subunit 1)
- ATP7A (ATPase copper transporting alpha)
- BCL6 (BCL6 transcription repressor)
- BCL9L (BCL9 like)
- BRD3 (bromodomain containing 3)
- CALHM2 (calcium homeostasis modulator family member 2)
- CCSAP (centriole, cilia and spindle associated protein)
- CD58 (CD58 molecule)
- CES2 (carboxylesterase 2)
- CHKB (choline kinase beta)
- CIRSR (corepressor of RBPJ and splicing regulator)
- CLK2 (CDC like kinase 2)
- CUL7 (cullin 7)
- CYP1A1 (cytochrome P450 family 1 subfamily A member 1)
- DAP (death associated protein)
- DGAT1 (diacylglycerol O-acyltransferase 1)
- ENPP5 (ectonucleotide pyrophosphatase/phosphodiesterase family member 5)
- ENTPD2 (ectonucleoside triphosphate diphosphohydrolase 2)
- F10 (coagulation factor X)
- F13A1 (coagulation factor XIII A chain)
- FBRSL1 (fibrosin like 1)
- FBXL15 (F-box and leucine rich repeat protein 15)
- FBXL16 (F-box and leucine rich repeat protein 16)
- FBXL2 (F-box and leucine rich repeat protein 2)
- FBXL20 (F-box and leucine rich repeat protein 20)
- FBXL6 (F-box and leucine rich repeat protein 6)
- FBXL8 (F-box and leucine rich repeat protein 8)
- FGFBP1 (fibroblast growth factor binding protein 1)
- FN1 (fibronectin 1)
- FUCA1 (alpha-L-fucosidase 1)
- FZD7 (frizzled class receptor 7)
- GDF15 (growth differentiation factor 15)
- GGACT (gamma-glutamylamine cyclotransferase)
- GRHL1 (grainyhead like transcription factor 1)
- H1-0 (H1.0 linker histone)
- HAL (histidine ammonia-lyase)
- HBA1 (hemoglobin subunit alpha 1)
- HDDC3 (HD domain containing 3)
- HEXIM2 (HEXIM P-TEFb complex subunit 2)
- HFE (homeostatic iron regulator)
- HIPK2 (homeodomain interacting protein kinase 2)
- IFIT1 (interferon induced protein with tetratricopeptide repeats 1)
- IFT70B (intraflagellar transport 70B)
- IGF1R (insulin like growth factor 1 receptor)
- IGFBP3 (insulin like growth factor binding protein 3)
- IL13RA1 (interleukin 13 receptor subunit alpha 1)
- INHBA (inhibin subunit beta A)
- ISYNA1 (inositol-3-phosphate synthase 1)
- ITGA1 (integrin subunit alpha 1)
- JRK (Jrk helix-turn-helix protein)
- KIAA1217 (KIAA1217)
- KIAA1958 (KIAA1958)
- KMT5C (lysine methyltransferase 5C)
- KRT8 (keratin 8)
- LAMB2 (laminin subunit beta 2)
- LDHD (lactate dehydrogenase D)
- MAN1A1 (mannosidase alpha class 1A member 1)
- MAP3K1 (mitogen-activated protein kinase kinase kinase 1)
- MARCKS (myristoylated alanine rich protein kinase C substrate)
- MARF1 (meiosis regulator and mRNA stability factor 1)
- MEGF6 (multiple EGF like domains 6)
- MEGF8 (multiple EGF like domains 8)
- MISP3 (MISP family member 3)
- MMP14 (matrix metallopeptidase 14)
- MORC4 (MORC family CW-type zinc finger 4)
- MRNIP (MRN complex interacting protein)
- MTRES1 (mitochondrial transcription rescue factor 1)
- NAA80 (N-alpha-acetyltransferase 80, NatH catalytic subunit)
- NAPEPLD (N-acyl phosphatidylethanolamine phospholipase D)
- NDUFA11 (NADH:ubiquinone oxidoreductase subunit A11)
- NIPA1 (NIPA magnesium transporter 1)
- NR4A1 (nuclear receptor subfamily 4 group A member 1)
- NUDT7 (nudix hydrolase 7)
- PCSK6 (proprotein convertase subtilisin/kexin type 6)
- PDCD4 (programmed cell death 4)
- PDE7A (phosphodiesterase 7A)
- PDLIM3 (PDZ and LIM domain 3)
- PIGH (phosphatidylinositol glycan anchor biosynthesis class H)
- PLCD1 (phospholipase C delta 1)
- PLD1 (phospholipase D1)
- PLPP3 (phospholipid phosphatase 3)
- PPP1R15A (protein phosphatase 1 regulatory subunit 15A)
- PRKAA2 (protein kinase AMP-activated catalytic subunit alpha 2)
- PSAP (prosaposin)
- PTPRU (protein tyrosine phosphatase receptor type U)
- PXMP4 (peroxisomal membrane protein 4)
- QTRT1 (queuine tRNA-ribosyltransferase catalytic subunit 1)
- RAP1B (RAP1B, member of RAS oncogene family)
- RBX1 (ring-box 1)
- RCAN3 (regulator of calcineurin 3)
- REPS2 (RALBP1 associated Eps domain containing 2)
- RETREG2 (reticulophagy regulator family member 2)
- RETSAT (retinol saturase)
- RPGRIP1L (RPGRIP1 like)
- RWDD2B (RWD domain containing 2B)
- SAMD9 (sterile alpha motif domain containing 9)
- SASH1 (SAM and SH3 domain containing 1)
- SGSH (N-sulfoglucosamine sulfohydrolase)
- SIPA1L2 (signal induced proliferation associated 1 like 2)
- SLC15A4 (solute carrier family 15 member 4)
- SLC26A11 (solute carrier family 26 member 11)
- SLC27A3 (solute carrier family 27 member 3)
- SPATA20 (spermatogenesis associated 20)
- STARD13 (StAR related lipid transfer domain containing 13)
- STARD5 (StAR related lipid transfer domain containing 5)
- STAT2 (signal transducer and activator of transcription 2)
- SYCP1 (synaptonemal complex protein 1)
- SYTL1 (synaptotagmin like 1)
- TAF1L (TATA-box binding protein associated factor 1 like)
- TANGO2 (transport and golgi organization 2 homolog)
- TBC1D8 (TBC1 domain family member 8)
- TBX3 (T-box transcription factor 3)
- TCEA2 (transcription elongation factor A2)
- TDG (thymine DNA glycosylase)
- TEP1 (telomerase associated protein 1)
- TFDP2 (transcription factor Dp-2)
- THSD4 (thrombospondin type 1 domain containing 4)
- TINF2 (TERF1 interacting nuclear factor 2)
- TMEM205 (transmembrane protein 205)
- TP53I3 (tumor protein p53 inducible protein 3)
- TPPP (tubulin polymerization promoting protein)
- TRIM2 (tripartite motif containing 2)
- TST (thiosulfate sulfurtransferase)
- TYMP (thymidine phosphorylase)
- UNC5B (unc-5 netrin receptor B)
- VGF (VGF nerve growth factor inducible)
- WDR25 (WD repeat domain 25)
- YAF2 (YY1 associated factor 2)
- ZFHX4 (zinc finger homeobox 4)
- ZNF219 (zinc finger protein 219)
- ZNF280B (zinc finger protein 280B)
- ZNF320 (zinc finger protein 320)
- ZSCAN32 (zinc finger and SCAN domain containing 32)

Gene list: Selisistat
